Organism: Homo sapiens
Source: Enrichr library Proteomics Drug Atlas 2023
Set type: proteins whose abundance changes after treatment with a compound
Resource: https://www.nature.com/articles/s41587-022-01539-0

Up-regulated or higher (149):
- MPZL2 (myelin protein zero like 2)
- NFATC2 (nuclear factor of activated T cells 2)
- SH3PXD2A (SH3 and PX domains 2A)
- CCNE2 (cyclin E2)
- DUOX1 (dual oxidase 1)
- PKHD1L1 (PKHD1 like 1)
- KDM5C (lysine demethylase 5C)
- SUCO (SUN domain containing ossification factor)
- PPP1R14C (protein phosphatase 1 regulatory inhibitor subunit 14C)
- MFGE8 (milk fat globule EGF and factor V/VIII domain containing)
- MDM2 (MDM2 proto-oncogene)
- PDGFA (platelet derived growth factor subunit A)
- CMPK2 (cytidine/uridine monophosphate kinase 2)
- RFTN1 (raftlin, lipid raft linker 1)
- SERPINB5 (serpin family B member 5)
- JUN (Jun proto-oncogene, AP-1 transcription factor subunit)
- EGLN1 (egl-9 family hypoxia inducible factor 1)
- GTSE1 (G2 and S-phase expressed 1)
- RAB20 (RAB20, member RAS oncogene family)
- P4HA2 (prolyl 4-hydroxylase subunit alpha 2)
- CKAP2 (cytoskeleton associated protein 2)
- ARG2 (arginase 2)
- GAB1 (GRB2 associated binding protein 1)
- SEMA7A (semaphorin 7A (JohnMiltonHagen blood group))
- TIMP2 (TIMP metallopeptidase inhibitor 2)
- INCENP (inner centromere protein)
- NDRG1 (N-myc downstream regulated 1)
- SASS6 (SAS-6 centriolar assembly protein)
- SLC2A3 (solute carrier family 2 member 3)
- BMP8A (bone morphogenetic protein 8a)
- KIF11 (kinesin family member 11)
- ALDOC (aldolase, fructose-bisphosphate C)
- DONSON (DNA replication fork stabilization factor DONSON)
- ITPKA (inositol-trisphosphate 3-kinase A)
- PCDH1 (protocadherin 1)
- CDCA5 (cell division cycle associated 5)
- FOXM1 (forkhead box M1)
- RAB27A (RAB27A, member RAS oncogene family)
- PLAUR (plasminogen activator, urokinase receptor)
- SKP2 (S-phase kinase associated protein 2)
- FOSL2 (FOS like 2, AP-1 transcription factor subunit)
- SDC1 (syndecan 1)
- REEP1 (receptor accessory protein 1)
- PLEKHA2 (pleckstrin homology domain containing A2)
- GMNN (geminin DNA replication inhibitor)
- TK1 (thymidine kinase 1)
- KDM4B (lysine demethylase 4B)
- SGO1 (shugoshin 1)
- PTPRU (protein tyrosine phosphatase receptor type U)
- CCNA2 (cyclin A2)
- P4HA1 (prolyl 4-hydroxylase subunit alpha 1)
- DDB2 (damage specific DNA binding protein 2)
- ADIPOR1 (adiponectin receptor 1)
- SH3BGRL2 (SH3 domain binding glutamate rich protein like 2)
- PCLAF (PCNA clamp associated factor)
- JAG1 (jagged canonical Notch ligand 1)
- ENO2 (enolase 2)
- RRM2B (ribonucleotide reductase regulatory TP53 inducible subunit M2B)
- AK4 (adenylate kinase 4)
- PMM1 (phosphomannomutase 1)
- PRC1 (protein regulator of cytokinesis 1)
- LTBP1 (latent transforming growth factor beta binding protein 1)
- ANLN (anillin, actin binding protein)
- ALAS1 (5'-aminolevulinate synthase 1)
- RFLNB (refilin B)
- SMTN (smoothelin)
- RRM2 (ribonucleotide reductase regulatory subunit M2)
- DUSP5 (dual specificity phosphatase 5)
- C2CD4C (C2 calcium dependent domain containing 4C)
- KDM5B (lysine demethylase 5B)
- CEMIP2 (cell migration inducing hyaluronidase 2)
- PFKFB1 (6-phosphofructo-2-kinase/fructose-2,6-biphosphatase 1)
- MAFF (MAF bZIP transcription factor F)
- LAMB3 (laminin subunit beta 3)
- DCBLD1 (discoidin, CUB and LCCL domain containing 1)
- CLSPN (claspin)
- PIMREG (PICALM interacting mitotic regulator)
- TMEM59 (transmembrane protein 59)
- SHCBP1 (SHC binding and spindle associated 1)
- FAS (Fas cell surface death receptor)
- ZFP36L1 (ZFP36 like 1 zinc finger CCCH-type)
- SDC4 (syndecan 4)
- SNX33 (sorting nexin 33)
- KIFC1 (kinesin family member C1)
- EFNB2 (ephrin B2)
- RAET1G (retinoic acid early transcript 1G)
- CENPU (centromere protein U)
- TNFRSF10D (TNF receptor superfamily member 10d)
- ZNF654 (zinc finger protein 654)
- PTK2B (protein tyrosine kinase 2 beta)
- LIPH (lipase H)
- HIVEP2 (HIVEP zinc finger 2)
- HK2 (hexokinase 2)
- VDR (vitamin D receptor)
- MYBL2 (MYB proto-oncogene like 2)
- LZTS1 (leucine zipper tumor suppressor 1)
- UPRT (uracil phosphoribosyltransferase homolog)
- LOXL2 (lysyl oxidase like 2)
- FAM162A (family with sequence similarity 162 member A)
- WSB1 (WD repeat and SOCS box containing 1)
- COQ5 (coenzyme Q5, methyltransferase)
- CDC7 (cell division cycle 7)
- SLBP (stem-loop histone mRNA binding protein)
- TACC3 (transforming acidic coiled-coil containing protein 3)
- PFKFB4 (6-phosphofructo-2-kinase/fructose-2,6-biphosphatase 4)
- ARFGEF3 (ARFGEF family member 3)
- LTBP3 (latent transforming growth factor beta binding protein 3)
- KDM3A (lysine demethylase 3A)
- DPYSL4 (dihydropyrimidinase like 4)
- LGALS8 (galectin 8)
- CA2 (carbonic anhydrase 2)
- ARID3A (AT-rich interaction domain 3A)
- CCNA1 (cyclin A1)
- ADM (adrenomedullin)
- SYNE3 (spectrin repeat containing nuclear envelope family member 3)
- HSH2D (hematopoietic SH2 domain containing)
- IKBIP (IKBKB interacting protein)
- UAP1 (UDP-N-acetylglucosamine pyrophosphorylase 1)
- ESCO2 (establishment of sister chromatid cohesion N-acetyltransferase 2)
- DEGS1 (delta 4-desaturase, sphingolipid 1)
- MAP1LC3B2 (microtubule associated protein 1 light chain 3 beta 2)
- SOX6 (SRY-box transcription factor 6)
- PLOD1 (procollagen-lysine,2-oxoglutarate 5-dioxygenase 1)
- PLOD2 (procollagen-lysine,2-oxoglutarate 5-dioxygenase 2)
- LAMC2 (laminin subunit gamma 2)
- LAMA3 (laminin subunit alpha 3)
- PDK1 (pyruvate dehydrogenase kinase 1)
- PHLDA3 (pleckstrin homology like domain family A member 3)
- TPX2 (TPX2 microtubule nucleation factor)
- COL18A1 (collagen type XVIII alpha 1 chain)
- ITGA2 (integrin subunit alpha 2)
- POLH (DNA polymerase eta)
- APOL2 (apolipoprotein L2)
- PDLIM3 (PDZ and LIM domain 3)
- E2F7 (E2F transcription factor 7)
- TP53 (tumor protein p53)
- COL12A1 (collagen type XII alpha 1 chain)
- CPA4 (carboxypeptidase A4)
- KIAA0513 (KIAA0513)
- RCAN3 (regulator of calcineurin 3)
- CCNE1 (cyclin E1)
- SMPD1 (sphingomyelin phosphodiesterase 1)
- NPNT (nephronectin)
- COL13A1 (collagen type XIII alpha 1 chain)
- KDM6B (lysine demethylase 6B)
- CSRP2 (cysteine and glycine rich protein 2)
- ASF1B (anti-silencing function 1B histone chaperone)
- PPM1D (protein phosphatase, Mg2+/Mn2+ dependent 1D)
- TMEM40 (transmembrane protein 40)

Down-regulated or lower (143):
- ABCA13 (ATP binding cassette subfamily A member 13)
- ACVR1B (activin A receptor type 1B)
- ALKBH7 (alkB homolog 7, RNA demethylase)
- AMD1 (adenosylmethionine decarboxylase 1)
- ANKRD24 (ankyrin repeat domain 24)
- ARL4A (ARF like GTPase 4A)
- ATF6B (activating transcription factor 6 beta)
- ATF7IP (activating transcription factor 7 interacting protein)
- AZIN1 (antizyme inhibitor 1)
- B4GALT5 (beta-1,4-galactosyltransferase 5)
- CBLC (Cbl proto-oncogene C)
- CBX6 (chromobox 6)
- CCDC170 (coiled-coil domain containing 170)
- CCND1 (cyclin D1)
- CCNL2 (cyclin L2)
- CDCA7 (cell division cycle associated 7)
- CDK10 (cyclin dependent kinase 10)
- CDK5RAP1 (CDK5RAP1 mitochondrial tRNA methylthiotransferase)
- CDKN1B (cyclin dependent kinase inhibitor 1B)
- CDT1 (chromatin licensing and DNA replication factor 1)
- CEP72 (centrosomal protein 72)
- CIAO3 (cytosolic iron-sulfur assembly component 3)
- CISD3 (CDGSH iron sulfur domain 3)
- CIZ1 (CDKN1A interacting zinc finger protein 1)
- COA4 (cytochrome c oxidase assembly factor 4 homolog)
- COA5 (cytochrome c oxidase assembly factor 5)
- CYCS (cytochrome c, somatic)
- CYP24A1 (cytochrome P450 family 24 subfamily A member 1)
- CYP51A1 (cytochrome P450 family 51 subfamily A member 1)
- DDX11 (DEAD/H-box helicase 11)
- DPH1 (diphthamide biosynthesis 1)
- E2F4 (E2F transcription factor 4)
- EEF2K (eukaryotic elongation factor 2 kinase)
- ELP2 (elongator acetyltransferase complex subunit 2)
- ELP3 (elongator acetyltransferase complex subunit 3)
- ENO1 (enolase 1)
- ETFDH (electron transfer flavoprotein dehydrogenase)
- FADS1 (fatty acid desaturase 1)
- FBXL6 (F-box and leucine rich repeat protein 6)
- FDX1 (ferredoxin 1)
- FECH (ferrochelatase)
- FTH1 (ferritin heavy chain 1)
- FZR1 (fizzy and cell division cycle 20 related 1)
- GLG1 (golgi glycoprotein 1)
- GLT8D1 (glycosyltransferase 8 domain containing 1)
- GPBP1 (GC-rich promoter binding protein 1)
- H1-2 (H1.2 linker histone, cluster member)
- H1-3 (H1.3 linker histone, cluster member)
- H1-5 (H1.5 linker histone, cluster member)
- HOXA7 (homeobox A7)
- HOXA9 (homeobox A9)
- HYLS1 (HYLS1 centriolar and ciliogenesis associated)
- ID1 (inhibitor of DNA binding 1)
- IRS1 (insulin receptor substrate 1)
- IVNS1ABP (influenza virus NS1A binding protein)
- KCTD1 (potassium channel tetramerization domain containing 1)
- KMT5A (lysine methyltransferase 5A)
- KRT222 (keratin 222)
- KRTCAP3 (keratinocyte associated protein 3)
- LIAS (lipoic acid synthetase)
- LRRC41 (leucine rich repeat containing 41)
- M1AP (meiosis 1 associated protein)
- MAF1 (MAF1 negative regulator of RNA polymerase III)
- MAGED1 (MAGE family member D1)
- MAK16 (MAK16 homolog)
- METTL17 (methyltransferase like 17)
- MKNK2 (MAPK interacting serine/threonine kinase 2)
- MKX (mohawk homeobox)
- MOCS1 (molybdenum cofactor synthesis 1)
- MRPL16 (mitochondrial ribosomal protein L16)
- MRPS12 (mitochondrial ribosomal protein S12)
- MRPS15 (mitochondrial ribosomal protein S15)
- MRPS16 (mitochondrial ribosomal protein S16)
- MRPS18B (mitochondrial ribosomal protein S18B)
- MRPS18C (mitochondrial ribosomal protein S18C)
- MUTYH (mutY DNA glycosylase)
- MYC (MYC proto-oncogene, bHLH transcription factor)
- MYRF (myelin regulatory factor)
- N4BP2L2 (NEDD4 binding protein 2 like 2)
- NDUFA12 (NADH:ubiquinone oxidoreductase subunit A12)
- NDUFA2 (NADH:ubiquinone oxidoreductase subunit A2)
- NDUFA7 (NADH:ubiquinone oxidoreductase subunit A7)
- NDUFB8 (NADH:ubiquinone oxidoreductase subunit B8)
- NDUFS1 (NADH:ubiquinone oxidoreductase core subunit S1)
- NDUFS4 (NADH:ubiquinone oxidoreductase subunit S4)
- NDUFS7 (NADH:ubiquinone oxidoreductase core subunit S7)
- NDUFS8 (NADH:ubiquinone oxidoreductase core subunit S8)
- NDUFV1 (NADH:ubiquinone oxidoreductase core subunit V1)
- NDUFV2 (NADH:ubiquinone oxidoreductase core subunit V2)
- NTHL1 (nth like DNA glycosylase 1)
- OBSL1 (obscurin like cytoskeletal adaptor 1)
- ODC1 (ornithine decarboxylase 1)
- ONECUT3 (one cut homeobox 3)
- ORC1 (origin recognition complex subunit 1)
- PCNX3 (pecanex 3)
- PDE4B (phosphodiesterase 4B)
- PLCD1 (phospholipase C delta 1)
- POLD1 (DNA polymerase delta 1, catalytic subunit)
- POLR3F (RNA polymerase III subunit F)
- PPAT (phosphoribosyl pyrophosphate amidotransferase)
- PRELID3B (PRELI domain containing 3B)
- PRPF40B (pre-mRNA processing factor 40B)
- PSRC1 (proline and serine rich coiled-coil 1)
- RBIS (ribosomal biogenesis factor)
- RGN (regucalcin)
- RNF168 (ring finger protein 168)
- RNF187 (ring finger protein 187)
- RNF216 (ring finger protein 216)
- RPUSD1 (RNA pseudouridine synthase domain containing 1)
- RTEL1 (regulator of telomere elongation helicase 1)
- SDE2 (spliceosome associated SDE2)
- SDHB (succinate dehydrogenase complex iron sulfur subunit B)
- SIRT7 (sirtuin 7)
- SLC38A2 (solute carrier family 38 member 2)
- SOCS6 (suppressor of cytokine signaling 6)
- STEAP1 (STEAP family member 1)
- STMN3 (stathmin 3)
- SYNE4 (spectrin repeat containing nuclear envelope family member 4)
- TBC1D30 (TBC1 domain family member 30)
- TCF12 (transcription factor 12)
- TDG (thymine DNA glycosylase)
- TFAP4 (transcription factor AP-4)
- TGIF1 (TGFB induced factor homeobox 1)
- TMEM179B (transmembrane protein 179B)
- TMEM9 (transmembrane protein 9)
- TNFRSF12A (TNF receptor superfamily member 12A)
- TRAIP (TRAF interacting protein)
- TRERF1 (transcriptional regulating factor 1)
- TRPT1 (tRNA phosphotransferase 1)
- TYW2 (tRNA wybutosine-synthesizing protein 2)
- UQCRFS1 (ubiquinol-cytochrome c reductase, Rieske iron-sulfur polypeptide 1)
- VGF (VGF nerve growth factor inducible)
- ZIC2 (Zic family zinc finger 2)
- ZKSCAN4 (zinc finger with KRAB and SCAN domains 4)
- ZMYND19 (zinc finger MYND-type containing 19)
- ZNF121 (zinc finger protein 121)
- ZNF22 (zinc finger protein 22)
- ZNF281 (zinc finger protein 281)
- ZNF593 (zinc finger protein 593)
- ZNF616 (zinc finger protein 616)
- ZNF7 (zinc finger protein 7)
- ZNF721 (zinc finger protein 721)
- ZRANB3 (zinc finger RANBP2-type containing 3)

Set: SP2509
